Organism: Homo sapiens
Source: Harmonizome dataset Tahoe Therapeutics Tahoe 100M Perturbation Atlas
Set type: drug perturbation
Association: gene-drug perturbation associations by differential expression of gene following drug perturbation
Measurement: gene expression by RNA-seq

Increased expression (100):
- CD55 (CD55 molecule (Cromer blood group))
- LMO7 (LIM domain 7)
- TIMP3 (TIMP metallopeptidase inhibitor 3)
- PDE4D (phosphodiesterase 4D)
- MTSS1 (MTSS I-BAR domain containing 1)
- FTH1 (ferritin heavy chain 1)
- MT2A (metallothionein 2A)
- SLC35F3 (solute carrier family 35 member F3)
- ALCAM (activated leukocyte cell adhesion molecule)
- IL1RAPL1 (interleukin 1 receptor accessory protein like 1)
- AKAP13 (A-kinase anchoring protein 13)
- RASAL2 (RAS protein activator like 2)
- HMGA2 (high mobility group AT-hook 2)
- BCAR3 (BCAR3 adaptor protein, NSP family member)
- PALM2AKAP2 (PALM2 and AKAP2 fusion)
- SULF2 (sulfatase 2)
- MACF1 (microtubule actin crosslinking factor 1)
- TGM2 (transglutaminase 2)
- PODXL (podocalyxin like)
- PSD3 (pleckstrin and Sec7 domain containing 3)
- KCNMA1 (potassium calcium-activated channel subfamily M alpha 1)
- ATP2B4 (ATPase plasma membrane Ca2+ transporting 4)
- FKBP5 (FKBP prolyl isomerase 5)
- MT1E (metallothionein 1E)
- RABGAP1L (RAB GTPase activating protein 1 like)
- EFNA5 (ephrin A5)
- ESYT2 (extended synaptotagmin 2)
- DPYD (dihydropyrimidine dehydrogenase)
- ANO1 (anoctamin 1)
- RPS6 (ribosomal protein S6)
- MAP4K4 (mitogen-activated protein kinase kinase kinase kinase 4)
- CALB1 (calbindin 1)
- ABI3BP (ABI family member 3 binding protein)
- ZSWIM6 (zinc finger SWIM-type containing 6)
- CDK6 (cyclin dependent kinase 6)
- LRRFIP1 (LRR binding FLII interacting protein 1)
- RNF217 (ring finger protein 217)
- HSP90AA1 (heat shock protein 90 alpha family class A member 1)
- PDLIM5 (PDZ and LIM domain 5)
- ZMYND8 (zinc finger MYND-type containing 8)
- SLK (STE20 like kinase)
- IFI44L (interferon induced protein 44 like)
- KCNK1 (potassium two pore domain channel subfamily K member 1)
- UTRN (utrophin)
- RAI14 (retinoic acid induced 14)
- GBE1 (1,4-alpha-glucan branching enzyme 1)
- PCDH1 (protocadherin 1)
- KLF5 (KLF transcription factor 5)
- KIAA1671 (KIAA1671)
- IFIT3 (interferon induced protein with tetratricopeptide repeats 3)
- TSC22D1 (TSC22 domain family member 1)
- EPS8 (EGFR pathway substrate 8, signaling adaptor)
- IFIT2 (interferon induced protein with tetratricopeptide repeats 2)
- SAMD9 (sterile alpha motif domain containing 9)
- THSD4 (thrombospondin type 1 domain containing 4)
- MYOF (myoferlin)
- TXNIP (thioredoxin interacting protein)
- DGKH (diacylglycerol kinase eta)
- PITPNC1 (phosphatidylinositol transfer protein cytoplasmic 1)
- SERPINE2 (serpin family E member 2)
- HIVEP3 (HIVEP zinc finger 3)
- MT1X (metallothionein 1X)
- MBOAT2 (membrane bound glycerophospholipid O-acyltransferase 2)
- ASAP2 (ArfGAP with SH3 domain, ankyrin repeat and PH domain 2)
- JMJD1C (jumonji domain containing 1C)
- ST3GAL6 (ST3 beta-galactoside alpha-2,3-sialyltransferase 6)
- MXRA5 (matrix remodeling associated 5)
- PALLD (palladin, cytoskeletal associated protein)
- ITGB8 (integrin subunit beta 8)
- SIK3 (SIK family kinase 3)
- ASAP1 (ArfGAP with SH3 domain, ankyrin repeat and PH domain 1)
- ZC3H12C (zinc finger CCCH-type containing 12C)
- EIF2AK2 (eukaryotic translation initiation factor 2 alpha kinase 2)
- PLS3 (plastin 3)
- BNIP3L (BCL2 interacting protein 3 like)
- DDX60L (DExD/H-box 60 like)
- ADAMTS6 (ADAM metallopeptidase with thrombospondin type 1 motif 6)
- CUX1 (cut like homeobox 1)
- EGFR (epidermal growth factor receptor)
- RCOR1 (REST corepressor 1)
- MAML3 (mastermind like transcriptional coactivator 3)
- HSPG2 (heparan sulfate proteoglycan 2)
- TBC1D8 (TBC1 domain family member 8)
- PHLDB2 (pleckstrin homology like domain family B member 2)
- PRSS23 (serine protease 23)
- HSPA8 (heat shock protein family A (Hsp70) member 8)
- KLF6 (KLF transcription factor 6)
- MPRIP (myosin phosphatase Rho interacting protein)
- EIF4G3 (eukaryotic translation initiation factor 4 gamma 3)
- KRT6A (keratin 6A)
- EXT1 (exostosin glycosyltransferase 1)
- NPAS2 (neuronal PAS domain protein 2)
- HERC4 (HECT and RLD domain containing E3 ubiquitin protein ligase 4)
- SOD2 (superoxide dismutase 2)
- IMMP2L (inner mitochondrial membrane peptidase subunit 2)
- ZFP36L1 (ZFP36 like 1 zinc finger CCCH-type)
- ANKRD11 (ankyrin repeat domain 11)
- DSPP (dentin sialophosphoprotein)
- PYGL (glycogen phosphorylase L)
- ATP1A4 (ATPase Na+/K+ transporting subunit alpha 4)

Decreased expression (100):
ENO1, HSPA5, ARL6IP1, TMSB10, FLNB, HSP90B1, UBC, CTNND1, KIAA1217, NRG1, OGA, PTMA, LMNA, RBM39, CANX, ALDH3A1, ANKRD33B, KDM3A, APLP2, RPS27A, ARFGEF2, CALU, ADAMTS16, LOC112694756, DHRS3,
TOP2A, CEMIP, AHNAK, HSP90AB1, ANLN, DLG1, NAMPT, KRT17, STC1, NAP1L1, CTNNA1, SERINC3, ARHGAP29, MARCHF6, COPB1, MORF4L2, RPS21, S100A6, ASPH, TNFRSF10D, TMSB4X, SMAD3, S100A2, COPA, GOLGA4,
POLR2A, PCBP2, MYH9, ANKRD10, CALR, FLNA, EIF4A1, ANXA2, PPFIBP1, GAPDH, SUCO, FSCN1, TFG, SRP54, KLF7, LMAN1, GATA6, YBX3, COG5, SF3B2, ACBD3, PJA2, TPX2, B2M, AP3B1,
IER3, GNAI3, SDC4, DSTN, SOX13, ITGB1, BZW2, NPM1, ITGA6, RPL23, UBE2V1, MINDY2, GPRC5A, WSB1, PDK3, HNRNPA2B1, EMP1, ID1, PTP4A2, GARS1, VMP1, SPAG9, ARID4B, PLEKHA1, SEMA4B

Gene set: Megestrol_Hs 766T
Megestrol perturbation in Hs 766T cell line (Tahoe Therapeutics)
